Gene list: SSR-69071
Species: Homo sapiens
Database: Harmonizome dataset LINCS L1000 CMAP Chemical Perturbation Consensus Signatures
Set type: small molecule perturbation
Association: gene-small molecule associations by differential expression of gene following small molecule perturbation
Measurement: gene expression by L1000 assay

Increased expression (1):
- HMOX1 (heme oxygenase 1)
